Organism: Homo sapiens
Source: Harmonizome dataset CM4AI KOLF21J CRISPRi Gene Perturbation Atlas
Set type: gene perturbation
Association: gene-gene perturbation associations by differential expression of gene A following perturbation of gene B
Measurement: gene expression by RNA-seq

Increased expression (222):
MRLN, TAPBPL, RGS22, MPZL2, BIN2, NPNT, FBXO4, ANKFN1, C3orf80, FNDC7, DAO, DDX47, GFRA3, TTLL10, SLC22A1, NPIPA8, SPAG6, GOLGA8N, FAM110D, MIXL1, CPNE8-AS1, ZNF527, STX11, NKX6-1, CIMIP7,
IDO1, HPCAL4, ADTRP, OSR2, ADCK5, GFAP, TOR4A, ASB17, IZUMO3, OR10A2, ZBTB47, ERN2, PON3, TRIM15, GIMAP4, OIT3, CD1D, KLLN, SLC30A2, OTUD6A, FAM221B, CXCL1, SFTPB, RGPD1, CELA1,
PRSS36, SPHK1, ARSA, SLC23A3, OXTR, ARSI, SFXN2, GPR20, PTGS1, PRDM16, MYOM3, PRDM13, C16orf86, STRIT1, FAM107A, MOV10L1, FRK, FAM131C, IL1R1, GINS2, LOC124900192, GTSF1, S100G, RNF183, APOBEC3H,
CFAP107, CHCT1, ATP5MGL, MSANTD5, CCDC198, NECTIN4, TMOD4, OTOA, FMO3, LZTS1, PRRT1, PDE1B, ZDHHC13, HHEX, USH1G, KLHL34, PLVAP, ZNF850, FAM90A26, CD274, LURAP1L, ISM2, LSM14B, IL5, CACNA1S,
ZIC4, PTP4A1, MEOX1, IL31RA, CLIP4, CHRD, ATP13A4, PROKR1, ENDOU, F2RL2, SPINK9, EMP1, VWA3B, RRH, NUP155, ZNF141, IL1A, VTI1B, KISS1, WFDC8, KLHL41, CDHR4, MAGEA2B, GFI1B, TCEA3,
NLRC3, MPV17L2, RSPH10B2, ETNPPL, DPRX, CXCR2, QNG1, DCDC2B, C20orf144, C1orf105, MSMP, HLA-G, CNR2, CCDC78, NPY2R, ZNF835, CCDC175, SIDT1, CRTAM, NKX6-2, QRFP, SLC22A31, CYP24A1, SIRPG, CHIT1,
CRYBA1, GDPD3, AGAP6, CDH17, PRH2, GPR68, SCN1A, CHMP1B, NMUR1, HRAS, AHSG, ST18, CIB4, FOXP3, PRAP1, CD80, CTTN, ASAH2, APOL6, GPR179, SCN3B, SLC22A7, GPAT2, FAM9C, TLDC2,
PCDHGA12, PRSS22, WFDC13, TSSK1B, IRX4, CACNG3, NUTM2B, ANGPTL3, TBC1D28, OR13A1, AGR2, AZIN2, GNPAT, ACKR3, DRD4, DHRS7C, PRND, HSPB7, ABHD17C, KRT17, FZD9, QSER1, TRIM11, LMAN2L, CYP3A5,
ZDHHC8, TUBGCP6, MCM4, MCAT, TMEM81, SEC14L2, SCN2A, COL8A2, FLCN, TNFRSF1A, DKK2, LIPG, NUP54, BACH2, ENTPD5, TFAP4, HS2ST1, CACFD1, POLR2C, NDUFAB1, POR, CCDC32

Decreased expression (112):
HLA-DQB1 TCF25 PABPC5 ARID5A AJAP1 GOLGA6L10 NRIP2 KIFBP ZSCAN20 INKA1 H3C11 DENND10 GNRH1 ALPK2 EPHX2 ARHGAP36 AIFM3 TBX20 CBLB RASSF3 TRPV2 TTC5 FAM194C SLC43A3 B3GALT2
PCDH9 PLPPR2 GMEB1 SPATC1 DUSP29 CFAP141 METTL25B CPHXL2 H4C1 LOC124904542 TNFRSF11B FKBP5 VCPIP1 DDX11 RBM44 PSMC3IP DEPDC7 FPGS ARL5C CFAP299 RPP25 RAD21L1 SPEF2 LY6G5C LRRC39
ATL2 EPHA10 SCRN3 KLK6 AGER ALOXE3 SEMA7A AOC3 PEBP4 FAM163A GABRG1 MLYCD EBF3 EPPIN BTBD10 CTDSP1 CLEC4A IGF2BP1 TCF15 ENTPD6 USPL1 SMTN ZMAT3 VRK3 CHFR
LIFR SEC23A EEF2KMT GPANK1 KCNB2 ELMOD2 ARHGAP11B IQSEC3 DAAM1 FMC1 NF2 MAD2L2 NPIPA1 ZBBX TM4SF18 PTCHD4 MCOLN3 FAAP100 ACER2 CUTA RIN2 HDAC7 CEP104 BMI1 NAV2
SLC6A16 PPA2 IDH2 CIAO2A PIM1 DDX42 COX6C HES1 EFHC2 LRIG3 SDK1 MARCHF6

Set: MYOZ3
myozenin 3. The protein encoded by this gene is specifically expressed in the skeletal muscle, and belongs to the myozenin family. Members of this family function as calcineurin-interacting proteins that help tether calcineurin to the sarcomere of cardiac and skeletal muscle. They play an important role in modulation of calcineurin signaling. [provided by RefSeq, Apr 2012] (NCBI Entrez Gene Database, 91977)
